Gene list: dienestrol-6208
Species: Homo sapiens
Database: Harmonizome dataset CMAP Signatures of Differentially Expressed Genes for Small Molecules
Set type: small molecule perturbation
Association: gene-small molecule associations by differential expression of gene following small molecule perturbation
Measurement: gene expression by microarray

Increased expression (100):
SLC20A2, ARID3B, ATP8B2, AKR1C1, HIVEP3, ATF3, ZNF589, CHAC1, ZSCAN26, SEMA3B, GAD1, ADGRG1, CD4, SIK2, AEN, SPTBN1, CRYBB2P1, NR2C1, SMOX, KMT5A, NR4A2, ALDH3B2, CA12, ELOVL2, TBC1D17,
WDR62, CHRNA6, CELSR2, SEMA6A, FKBP8, RBFOX1, HEG1, LAMC2, ING1, FUT4, FOXC1, SUGP1, GLG1, JRK, RNF24, TNFAIP3, PHLDA1, PYGB, ARHGAP35, CRYBG3, H2AC14, MTHFR, VEGFA, TMEM259, C1orf105,
A4GALT, EGR3, DYNC2LI1, APOL6, SOX4, SMTN, ZDHHC14, AP2A2, DZIP3, EGR1, NGLY1, INPP4A, VARS1, CLCN7, HSPA6, GNPTAB, ITSN1, SERPINE2, MUC1, MAFF, VIPR2, DDIT3, LOC390998, SPTLC3, GADD45G,
DUSP1, HTR1F, TRIM2, ZNF747, KRT8, RAPGEFL1, PELI1, BAG4, ADAM17, ZNF34, KLF10, INPP5B, MPPE1, VASH2, RPL10, RHBG, FLJ11292, TJAP1, GADD45B, SEMA4A, CRISP2, KDM8, JUN, GLS, FOS

Decreased expression (94):
MYO1E, ANKRD36, FLT4, TMEM62, ABCC4, GPALPP1, NACA2, SCML2, EGLN3, MRNIP, SPATA7, LIG4, CDK3, L2HGDH, SLC29A3, CAPG, ZNF767P, C6orf47, PLD3, LINC00115, LCP1, TDRD1, TNKS2, CASP3, KCNMB4,
SOX12, ABHD18, ARHGEF26, CNP, KCNMB3, RAD54L2, ERN2, INCENP, PLCXD1, LRRC8E, RNF19A, TMC7, LZTR1, SLC27A6, BACE1, CERK, ARID3A, KRT8P12, SECISBP2, ARID4A, INSIG2, ZNF276, COL4A5, VASP, RWDD3,
WDR4, PRSS22, ID3, SEC61A2, PDP1, DTWD1, ASB9, NLK, PIGL, RAB27B, PARP16, PDZRN3, CORT, EPHA4, CPPED1, CCNL2, MRPL2, MANBA, PACSIN3, BBC3, KCNN4, TMUB2, DHX57, EPB41L5, FCHO1,
BAK1, RPL23AP7, ZFHX3, LY6D, LOC730101, RFX7, PP14571, TRAPPC2, TRAF2, VAV1, LRP5, ZNF254, TMEM132A, LAMA3, DUS2, PSME3IP1, LOC202181, ZNF675, FOXRED2
